CPC014 SKB 24H-BRD-K45114207-10.0
Homo sapiens, Enrichr library LINCS L1000 Chem Pert

Set type: genes differentially expressed after treatment with a drug or compound
Resource: https://clue.io/

Up-regulated or higher (37):
ADO AKAP1 ALPG ANKRA2 AP1M2 AP3S2 APMAP APOOL ARHGAP35 ARL4C ATXN2L BRAP CAND1 CASKIN2 CASP6 CCDC85B CD164 CD47 CHCHD7 CLINT1 CREBBP DOCK9 FZD1 HES1 HNRNPL
IFNA2 IGF1R IGFBP1 L1CAM LAGE3 LDHC NFX1 NTRK2 NUBP2 RAB11FIP2 REX1BD SLC3A2

Down-regulated or lower (14):
PRKX, SASH3, ASIC2, TXNRD1, KAZALD1, PLEKHH3, MAP7D1, KIR3DL1, ALDH9A1, ATP2B2, BCL6, DUSP4, SPDL1, PROM1
